# PHA-00851261E-4330

Organism: Homo sapiens
Source: Harmonizome dataset CMAP Signatures of Differentially Expressed Genes for Small Molecules
Set type: small molecule perturbation
Association: gene-small molecule associations by differential expression of gene following small molecule perturbation
Measurement: gene expression by microarray

Increased expression (99):
- A4GALT (alpha 1,4-galactosyltransferase (P1PK blood group))
- ADAM12 (ADAM metallopeptidase domain 12)
- ADAP2 (ArfGAP with dual PH domains 2)
- AIPL1 (AIP like 1 HSP90 co-chaperone)
- ALDOB (aldolase, fructose-bisphosphate B)
- APOD (apolipoprotein D)
- AR (androgen receptor)
- ARTN (artemin)
- ATP10A (ATPase phospholipid transporting 10A (putative))
- ATP6V0A2 (ATPase H+ transporting V0 subunit a2)
- ATP8A2 (ATPase phospholipid transporting 8A2)
- AVPR1B (arginine vasopressin receptor 1B)
- CACNB2 (calcium voltage-gated channel auxiliary subunit beta 2)
- CCL27 (C-C motif chemokine ligand 27)
- CELA3A (chymotrypsin like elastase 3A)
- CEP152 (centrosomal protein 152)
- CFAP70 (cilia and flagella associated protein 70)
- CHI3L2 (chitinase 3 like 2)
- CHRNB1 (cholinergic receptor nicotinic beta 1 subunit)
- CNTNAP2 (contactin associated protein 2)
- COL14A1 (collagen type XIV alpha 1 chain)
- COPE (coat protein complex I subunit epsilon)
- CRTC1 (CREB regulated transcription coactivator 1)
- CTNS (cystinosin, lysosomal cystine transporter)
- CXXC4 (CXXC finger protein 4)
- CYP2D6 (cytochrome P450 family 2 subfamily D member 6 (gene/pseudogene))
- DLC1 (DLC1 Rho GTPase activating protein)
- DNPH1 (2'-deoxynucleoside 5'-phosphate N-hydrolase 1)
- EGOT (eosinophil granule ontogeny transcript)
- EZH1 (enhancer of zeste 1 polycomb repressive complex 2 subunit)
- FAAH (fatty acid amide hydrolase)
- FBXO22 (F-box protein 22)
- FGF1 (fibroblast growth factor 1)
- FGFR2 (fibroblast growth factor receptor 2)
- FRMD1 (FERM domain containing 1)
- FRMD8 (FERM domain containing 8)
- G6PC2 (glucose-6-phosphatase catalytic subunit 2)
- GK2 (glycerol kinase 2)
- GPR137 (G protein-coupled receptor 137)
- GPRC5D (G protein-coupled receptor class C group 5 member D)
- GUCA1B (guanylate cyclase activator 1B)
- H4C3 (H4 clustered histone 3)
- HAAO (3-hydroxyanthranilate 3,4-dioxygenase)
- HCN4 (hyperpolarization activated cyclic nucleotide gated potassium channel 4)
- HECW1 (HECT, C2 and WW domain containing E3 ubiquitin protein ligase 1)
- HERC4 (HECT and RLD domain containing E3 ubiquitin protein ligase 4)
- HLA-DRB6 (major histocompatibility complex, class II, DR beta 6 (pseudogene))
- HTR1F (5-hydroxytryptamine receptor 1F)
- IBA57 (iron-sulfur cluster assembly factor IBA57)
- ID2B (inhibitor of DNA binding 2B (pseudogene))
- IGFBP5 (insulin like growth factor binding protein 5)
- IL36G (interleukin 36 gamma)
- IQGAP2 (IQ motif containing GTPase activating protein 2)
- KCNG1 (potassium voltage-gated channel modifier subfamily G member 1)
- KIR2DL5A (killer cell immunoglobulin like receptor, two Ig domains and long cytoplasmic tail 5A)
- LAIR1 (leukocyte associated immunoglobulin like receptor 1)
- LDB3 (LIM domain binding 3)
- LGALS8 (galectin 8)
- LOC157562
- LOC390998
- MBD2 (methyl-CpG binding domain protein 2)
- MCHR1 (melanin concentrating hormone receptor 1)
- MMP10 (matrix metallopeptidase 10)
- MPL (MPL proto-oncogene, thrombopoietin receptor)
- MYL4 (myosin light chain 4)
- MYRIP (myosin VIIA and Rab interacting protein)
- NFIB (nuclear factor I B)
- NNAT (neuronatin)
- NOS2 (nitric oxide synthase 2)
- NTRK2 (neurotrophic receptor tyrosine kinase 2)
- OLFML2A (olfactomedin like 2A)
- PACC1 (proton activated chloride channel 1)
- PDIA2 (protein disulfide isomerase family A member 2)
- PMCH (pro-melanin concentrating hormone)
- PPP1R14D (protein phosphatase 1 regulatory inhibitor subunit 14D)
- PRDM14 (PR/SET domain 14)
- PRKACA (protein kinase cAMP-activated catalytic subunit alpha)
- PTGDS (prostaglandin D2 synthase)
- RBM26 (RNA binding motif protein 26)
- RGS7 (regulator of G protein signaling 7)
- RNF43 (ring finger protein 43)
- RPL3L (ribosomal protein L3 like)
- S100A13 (S100 calcium binding protein A13)
- SARDH (sarcosine dehydrogenase)
- SF1 (splicing factor 1)
- SFRP5 (secreted frizzled related protein 5)
- SLC1A7 (solute carrier family 1 member 7)
- SLC4A7 (solute carrier family 4 member 7)
- SPOCK2 (SPARC (osteonectin), cwcv and kazal like domains proteoglycan 2)
- STARD8 (StAR related lipid transfer domain containing 8)
- TBR1 (T-box brain transcription factor 1)
- THBD (thrombomodulin)
- TMPRSS3 (transmembrane serine protease 3)
- TXN (thioredoxin)
- VPREB1 (V-set pre-B cell surrogate light chain 1)
- WIZ (WIZ zinc finger)
- ZMYM2 (zinc finger MYM-type containing 2)
- ZNF407 (zinc finger protein 407)
- ZNF639 (zinc finger protein 639)

Decreased expression (98):
ABCB8, ACIN1, AHDC1, APBB1, ARHGEF38, ARSB, ASPSCR1, AXIN1, B4GALNT1, BAK1, BCL2L2, C1S, C3orf18, CBX8, CLIP2, CNOT3, DEPTOR, EEIG1, EGR2, ELP6, EN2, ENTPD5, FAM86C1P, FBRS, FPGS,
GABBR1, GALNT14, GIT1, GMIP, GRINA, H1-0, HDAC7, HYAL3, IGFBP4, INF2, ITK, JUP, KDM4D, KLK5, LRP2, LRP5, MAZ, MUC3A, MYBBP1A, MYLK, MYO19, NABP2, NBEAL2, NECAP2, NKX3-2,
NTSR1, OGDH, PAFAH2, PAX9, PGAP6, PIM1, PIN1P1, PKM, PLEKHF1, PLXNB3, PPDPF, PPL, PRICKLE3, PRR15L, PTK7, PTPRH, R3HCC1L, RAB3IL1, RAB5B, SCAMP4, SETD1A, SLC1A5, SMAD7, SND1-IT1, SOD3,
SSBP3, STRN4, STX1A, TAF4B, TEAD3, THRAP3, TIMM50, TIPRL, TLN1, TNFSF15, TOR4A, TRAPPC14, TRMT2A, TTC23, TXLNG, UNKL, USP21, VCPIP1, VGLL3, VWA1, XRCC3, ZC3H12A, ZNF571
